Organism: Homo sapiens
Source: Harmonizome dataset LINCS L1000 CMAP Signatures of Differentially Expressed Genes for Small Molecules
Set type: small molecule perturbation
Association: gene-small molecule associations by differential expression of gene following small molecule perturbation
Measurement: gene expression by L1000 assay

Increased expression (31):
PLBD1, LPAR6, JUN, IFITM3, 1060P11.3, SLC5A3, EGFR, CCDC86, SLC4A1, TACSTD2, NRGN, EXT1, CYP4B1, RTN1, GABRP, SCGB1D2, GNLY, IGHM, RFTN1, HBD, XIST, ADM, NFATC3, MMP12, ALAS2,
AHSP, CA1, WDR7, RGCC, SCGB2A1, KRT15

Decreased expression (37):
PNMA1, ALDH1A3, AKR1C2, DLD, CEMIP, GPX3, WDTC1, ME1, TFF1, HEXIM1, HMGCS1, CEACAM6, CDH2, UCHL1, AKR1B10, GPX2, KIF14, RCAN1, SERPINE2, CHMP4A, ATP6V0E1, AKR1C3, TNC, AKR1C1, RPS27L,
GLDC, IGFBP3, FABP5, EDNRB, PCDH9, DKK1, GPRC5B, GAL, PLCB3, CXCL12, MLF1, POLD4

Set: BRD-A48430263_-666_A375_6.0_h_10.0_um
